Set: CTNNBIP1
Species: Homo sapiens
Database: Harmonizome dataset LINCS L1000 CMAP CRISPR Knockout Consensus Signatures
Description: catenin, beta interacting protein 1. The protein encoded by this gene binds CTNNB1 and prevents interaction between CTNNB1 and TCF family members. The encoded protein is a negative regulator of the Wnt signaling pathway. Two transcript variants encoding the same protein have been found for this gene. [provided by RefSeq, Jul 2008] (NCBI Entrez Gene Database, 56998)
Link: https://ncbi.nlm.nih.gov/gene/56998
Set type: gene perturbation
Association: gene-gene associations by differential expression of gene A following perturbation of gene B
Measurement: gene expression by L1000 assay

Increased expression (250):
DNAJA3 IFI27 EIF5 TRIM22 AK4 IFI44L BST2 TNFSF10 CXCL13 ARID4A XIC MT1E ISG20 IFIT1 PITX3 MT1G ISG15 IL6ST GBP2 IFI44 AP1S2 GABRP ALDH7A1 MT1H CXCL10
RAD23B GCH1 GBP1 RIPOR2 MT1HL1 NPY1R IFIT3 HERC6 MT2A IPO7 OAS1 SP110 OAS2 RGS4 HNMT ARHGEF6 SLC5A6 ERAP2 FABP7 ASCL1 RXYLT1 NSA2 XAF1 UBE2L6 TLR4
SMYD2 ATF3 MT1F IFI6 CCL20 RMND1 ENPP1 RTP4 PHF11 NPM1 CHAC1 LY96 TNFRSF12A LYRM4 RIGI CRK RBM34 LGALS3BP ZNF91 CDC42 TRIB2 DIRAS3 IRF7 MT1X HSPB1
FADD MYBPC1 RSL1D1 RSAD2 CSRP3 CFB VAMP5 TGFBR2 TMT1A CCNB1IP1 SAT1 TNFAIP3 ACYP2 TNFSF4 POSTN TIMM9 MNAT1 HSPD1 PSMB8 ARPC5 CXCL11 E2F2 MRPS33 ADPRM MAX
CARHSP1 MYO1C DNAJC7 ZMAT3 NDUFB5 TAP1 IFITM1 NFKBIA TFPI SELL DLST PMAIP1 DEPP1 LOX SFRP4 SLC35D2 RPS6KA3 SLC35G2 GPX7 ARHGEF3 IFIH1 OASL DCPH1 PDIA3 CCR5
MRPL17 CCNG1 CNIH1 DRC9 AGPS CD59 LMBRD1 ITM2A ANXA2 RPP40 F2RL1 IL32 BTG3 STX12 PLPBP HIPK3 ERGIC2 MX2 GLUL SNHG32 ERP29 IER3 MT1M PRMT1 RRAS2
FAS SRPX2 TSPAN3 RAB8B KRCC1 GPR37 AKIRIN1 SLC16A1 CHI3L2 GPX1 CTTN PRKCQ PIP5K1A TMED9 FOXG1 CHRNA9 RELB RABGGTB RPL14 PIGP DARS1 LBH MAFF ABAT GPC3
MAT2B UQCC1 CTSB MAFB BAX OXSM SP100 CRABP1 SLC39A14 GYPC BAALC SLC25A24 HTR2B CX3CL1 CD200 CAPRIN1 TOX PNO1 POLR3K CSTF3 TRIM21 LMO3 MSX1 IRF1 BFAR
AREG ELL2 RPL36 LEPROT MRPL18 COPS2 MX1 GPM6B TAF10 HSPH1 SERPINA1 PLS3 YIPF6 ANXA2P2 DHRS2 ODAM SLC6A14 NMD3 LRRC17 RPS27L RCHY1 RNF14 CHPT1 GEMIN6 MRPL35
FZD6 PSMB9 RHOB VAPA ACSS3 RIPK2 C11orf58 PLSCR1 GABPB1 IRF9 CD2 USP18 KDM3A LAMP3 EMP1 SET DPH5 TNFRSF10B BCAT1 MRPS31 MYL12A EDEM3 PCLAF GRAMD2B RPL26L1

Decreased expression (249):
RPS4Y1, MAP7, KDM5D, BRCA1, NFATC3, OLFM4, S100P, LCN2, EIF1AY, GREM1, AGR2, HMGCS1, MGLL, SSBP2, BMP4, CTBP2, HLA-DQA1, ACSL1, DEGS1, PAFAH1B1, BASP1, PPP3CA, IPO13, LGR4, GPNMB,
CYP1B1, RTN2, PCP4, ADO, QPCT, CDCA4, MAOA, LIMCH1, SIK1, CRISP3, CD40, AQP3, SEPTIN10, DDX3Y, APLP2, COLEC12, GPX3, AHNAK2, LGALS1, FGFR3, GALC, SRC, FBLN2, ARNT2, AHR,
SCGB1D2, ATP2A2, CLC, HCRT, MUC5B, RCAN2, SRGN, CHGB, RAPSN, DPT, FZD2, APOD, AKR1C1, FST, KIAA0930, TOB1, MCM7, RTN3, PKD2, FIS1, CPS1, DLD, TUFT1, FBLN1, TPSAB1,
CPB1, INPP5A, KANK2, ELN, GABRE, PRG2, TCN1, SLC25A1, AKT1, PTCH1, NEFH, FHOD3, JCHAIN, SLC16A6, SLC6A8, GRB14, COL15A1, CEBPA, INAVA, CFD, ADCY1, SLC7A5, FOXM1, MB, SPOCK1,
FASN, CAMP, HYOU1, ATP2A3, FDPS, PRUNE2, EEF1A2, PDZD8, CD209, SLC37A4, GOLM1, INTS1, TTC3, PERP, EPB41L3, FADS1, GALNT12, FBXL7, GPC1, PDGFRA, ARHGEF4, AKR1B1, FBXO21, ABCA2, DAB2,
ZDHHC11, TP63, DMXL2, NID2, EXPH5, CIT, ESPL1, G6PD, KCNK3, TMSB15A, ENPP2, PRKDC, ALDH3A1, TGFB1, RAB25, CELSR1, TIMELESS, PDE9A, SCD, MYO1D, GLB1L2, CEACAM6, CKAP4, DEFA4, SDHAP1,
PGD, SKIC2, ATP8B1, TCF4, ANPEP, GRB7, MAGEB2, MAT2A, FLNA, MMP2, FAM168B, PDE4A, SEMA6A, LAMA5, P4HB, AKR1B10, MEIS1, EPRS1, RGS5, PDZRN3, NAA40, SERINC5, RAI2, PRRC2A, NDNF,
REG1B, ZMIZ1, FXYD2, PRPF3, BGN, MAP3K5, LMNB2, CHP2, AKR1C2, MICALL2, PKP4, MYH11, NAPA, CHN1, TENT4A, LPCAT1, TACC2, CFH, PLA2G7, NOVA1, EIF3B, APMAP, KIAA0232, SDHA, SORL1,
NXN, PDGFRL, MN1, HMGCS2, FARP1, LAMB1, SPINK1, INSM1, GCNT3, GSDMB, PLXNB1, YKT6, PLXND1, CLIP2, PLXNB2, CALML3, HDGF, MYBL2, FAM193A, FZD10, DGCR8, ICMT, PIAS3, FEN1, MAZ,
ZZEF1, SYNM, HNRNPH3, LTF, ALDOB, SEMA5A, ACADVL, DACH1, TESC, COL6A2, SPON2, JAG2, TFAP2A, TARP, DHRS11, SNRNP200, EFHD2, PLEKHM1, GCN1, PRPF8, PI4KA, TRRAP, ACO2, ATP6V0D1
